# TOR1A

Organism: Homo sapiens
Source: CM4AI KOLF21J CRISPRi Gene Perturbation Atlas, Harmonizome

Up-regulated genes (274):
PIK3R6, PRPF38A, KCNK3, WFDC13, KIAA0513, CEACAM6, IRX1, PFN4, SMCO3, SPEM1, ZNF843, CFAP54, XIRP2, TPTE, RNASE1, NUSAP1, OVCH1, SCRN1, PHLDA2, AACS, SLC6A17, VMO1, GOLGA8T, OR52E8, XKR3,
AVPR1A, VCX, DDX59, TEX29, IL2RB, APH1B, MEIS1, NT5C1B, FAM240A, ZP1, IL19, ZNF436, NECTIN4, PIP4K2A, ERN1, TSNAXIP1, LOC124904411, COL6A2, MYH13, ARSF, RGSL1, ADAM21, S100Z, BTLA, FRK,
DNAH8, GAGE10, NR4A2, CA5A, NPY2R, PRAM1, RHCE, MS4A4E, CCDC50, CCN5, MAPK9, GJB5, MROH1, CPSF4L, ARHGAP15, LOX, FAM186A, TATDN3, MYOC, DUSP26, HORMAD1, MLC1, ADAM32, SERPINB3, INHA,
RSPH6A, TAS2R5, SPMIP11, TRIM72, PRRX1, FAM209A, CHST5, CCDC33, ECEL1, THOC6, ZNF792, GREM1, AZU1, TNIP3, SPMIP10, EBF2, S100A1, OTOP2, VWA3A, DKK2, RIPK4, CCDC198, CITED1, CFH, PKP4,
TANC1, CDHR5, CLDN5, LHFPL7, GMCL2, CELA1, SPINT4, NOXRED1, TRIM17, CD200R1, FGD2, CUL1, MEIS2, PGBD4, ADGRE3, COLEC10, PHF24, CACNG3, GALNT1, NOMO2, SEC23B, GLYATL3, IQCN, ABLIM3, TSKS,
PTGER4, HSF2BP, F2, LRRC32, ERICH6, PRELID3A, TTC16, UPK3A, BTBD19, CLASP2, H1-6, ANKRD53, FUBP3, HADHB, ASIC4, DPRX, GNA15, CPM, SPDYE6, MS4A6E, WFDC11, REN, GREP1, NLRP10, MYEOV,
CD80, ADTRP, GYG1, PRODH, CFAP410, F9, DPEP1, UTS2, MYH15, FMO1, PNLIPRP1, AAAS, AMPD1, SMIM7, RGS22, PDF, SRD5A2, CACNG2, REPS1, TEX11, OXTR, ARMC12, GPAM, SCNN1G, SYCP2,
PLA2G15, SLCO2B1, TEKT3, STX2, SEZ6L2, CLIC5, BMP5, CRY1, B3GNT8, HBG2, H4C14, LYSMD3, RTN4RL1, BDKRB1, SPC24, ZFP91, PTPN20, PROKR1, GBP2, ERICH4, PDGFC, DCST2, TBXA2R, ELAVL4, ANKRD40CL,
IL31RA, SCEL, CCDC13, CCDC78, PCDHGA4, GNAT2, CTAG2, ZFP92, SLC1A7, TNFSF15, ATP2B3, UNC93A, CDH10, LGALS12, OR13A1, SULT2B1, OR10A2, KLHDC8A, PIRT, CABP4, NDP, CLMP, CSTL1, GABRR3, ZPLD1,
CSMD3, MUC6, SULT1A4, ZNF747, PDLIM5, HCN4, HIPK4, PLA2G2C, ARHGAP17, SRL, MOBP, C20orf144, ZNF783, TGM6, NPFF, ENTPD2, TUBB1, HEATR9, CTRC, VPS26C, TSLP, GARIN6, ATOH8, TMPRSS7, TIGAR,
ART4, NCR3, RIMBP3, HLX, SMIM38, MYF6, CPA4, SEC22A, CD34, VCX3A, MAB21L2, CYB561D2, TNPO3, C8G, SRPX2, CAPN9, ZNF708, MYOZ2, KCNE2, SYCP1, LIN52, SP7, CPA2, LRRD1
